Gene set: Mouse neuroretinas 7 weeks vs 64 weeks GSE38671 aging:211
Species: Mus musculus
Database: Enrichr library Aging Perturbations from GEO
Study: GSE38671
Set type: genes differentially expressed between older and younger samples
Resource: http://www.ncbi.nlm.nih.gov/geo/

Up-regulated or higher (289):
Abca4 Abca8a Acsl3 Actg1 Acvr2a Adgrv1 Ahcyl2 Ahi1 Akap11 Akt3 Aldoa Amy1 Ankrd12 Ankrd17 Anp32a Anp32e Aplp2 Apoe Apoo Aqp4 Arhgap32 Arl1 Arl6ip1 Asrgl1 Atp11b
Atp1b2 Atp2b1 Atp5mc3 Atp6-ps Atrnl1 Atrx B2m Baz2b Bbs7 Bltp1 Bmpr2 Bnip3 Bst1 Bub1b Calm1 Camsap2 Cand1 Canx Capza2 Cav1 Ccdc180 Cct8 Cd47 Cd59a Cdc50a
Cdkn2c Cds2 Cert1 Chd9 Chmp4b Ckap5 Clcn3 Cltc Cnga1 Cox20 Cp Cpe Cpeb4 Cplx4 Crebzf Cryba1 Csde1 Csrp3 Ctnnal1 Cul3 Ddx3y Ddx5 Ddx6 Dhx15 Dmxl1
Dmxl2 Dnah7b Dnai4 Dnajb4 Dnajc5 Dop1a Efemp1 Efr3a Eif2s3y Eif3a Eif3e Eif4e3 Eif4g2 Enpp2 Enpp5 Epb41l5 Erbin Esco1 Fam169a Fam171b Fam3c Fbxo11 Fbxo30 Fem1c Fmn1
Frmpd1 G6pdx Ggps1 Ghitm Glb1l3 Glrx2 Gls Glul Gm11961 Gm12070 Gnb1 Got1 Gpm6a Gpr37 Grk1 Grsf1 Gsta4 Gstp1 Gucy2f H2-K1 Hdc Hif1a Hipk3 Hk2 Hmgb2
Hnrnpk Hnrnpu Hnrnpul2 Hprt1 Hsdl2 Hsp90ab1 Hsp90b1 Hspa4l Hycc2 Ifi27 Ifit3 Il33 Itgav Itm2b Jak1 Kcnb1 Kdm3b Kdm5b Khdrbs3 Kidins220 Kif1b Kif21a Kmt2a Laptm4a Lhfpl3
Lman1 Lnpep Lypla1 Gckr Marchf6 Matr3 Mbnl1 Med13 Mef2c Megf9 Meis2 Mindy2 Mir207 Mir684-1 Mir703 Mpp7 Msi2 Nbea Ndfip1 Negr1 Nek7 Neo1 Nf1 Nlk Nsf
Nupr1 Osbpl8 Otx2 Pate2 Pcf11 Pcp4l1 Pdc Pde6a Pde8a Pde8b Pdia3 Pdpn Penk Pfkp Pgap1 Pgk1 Phyh Pik3r3 Pja2 Pkm Plcb4 Pls3 Polr2a Ppp1cb Ppp1cc
Prkacb Prnp Psma3 Ptgds Ptprn Rabgap1l Ranbp2 Rbp1 Rbp3 Rcn2 Rdh10 Rgr Rgs9 Ric8b Rn18s Rn28s1 Rnpc3 Rny1 Rorb Rpe65 Rtn3 Samd8 Sbno1 Scn7a Sdcbp
Sdha Serinc1 Serinc3 Sgk1 Sgtb Sh2d1a Shoc2 Sik2 Slc2a1 Slc4a10 Slc6a6 Slc9a7 Smarca5-ps Snap25 Spag9 Sptbn1 Srp54a Srsf5 Stag2 Stox2 Stxbp5l Sumo2 Suz12 Syt11 Tbc1d32
Tfrc Thoc2 Timp3 Tjp1 Tm7sf3 Tma7 Tmem218 Tmem50a Tmem50b Top2b Trf Trim44 Trip12 Trpc1 Tspan5 Ttc3 Ttr Tubb2a Tusc3 Ubc Ube2e3 Ubr5 Ubxn2a Ubxn7 Ugcg
Uhmk1 Usp32 Usp9x Uty Vamp2 Vcp Wdr47 Xpo1 Zfp644 Zfp937 Zfp955b Zfp992 Zfr Zmym2

Down-regulated or lower (311):
Actr8 Adh5 Aldoc Anapc13 Ano2 Apobec2 Appl2 Arl3 Arr3 As3mt Atp1b1 Atp5f1a Atp5if1 Atp5mf Atp6v0b B3galt2 BC005624 BC030499 Bccip Bmi1 Bnip2 Bnip3l Brd7 Ca10 Cadm1
Cadm2 Calb1 Cartpt Casp7 Ccndbp1 Cct3 Cd24a Cd9 Cdr2 Cfdp1 Chgb Chn1 Ckb Clk4 Clta Cnih4 Cops6 Cops8 Cse1l Csnk2a2 Dazap2 Ddt Ddx46 Dio2 Dnaja1
Dusp22 Dynlt1a Rho Ebpl Eef1b2 Eef1e1 Eef1g Eif1b Eif2s1 Eif2s3x Eif3f Eif3g Eif3h Eif3i Eif4a1 Elmod2 Elovl4 Elovl6 Emc3 Emg1 Eno1 Eno1b Epb41 Ergic3 Esf1
Ext1 Fam162a Fam177a2 Fbxo45 Fdps Gabrr1 Glb1l2 Glmn Gm10653 Gm4792 Gm5148 Gm5523 Gm5589 Gm5766 Gm6402 Gm6682 Gnas Gnat1 Gnat2 Gpm6b Gpn3 Grina Guca1a Guca1b Hadha
Hcn1 Hdac9 Higd2a Hnrnph3 Hsbp1 Hypk Iars1 Idh3b Ift20 Impg2 Ip6k2 Isl1 Kcmf1 Kcne2 Lamp1 Nrl Ldha Dld Lin7a Lrit2 Lynx1 Lztfl1 Map1b Mat2a Max
Mc1r Mcts2 Mdh2 Mest Mettl3 Mfsd1 Mif Mir682 Mm2pr Morf4l2 Mrpl41 mt-Co2 Mtrex Myl12b Myl6 Naa20 Nabp2 Nars1 Ndufa2 Ndufaf4 Ndufaf5 Ndufs4 Nedd8 Neurod4 Nrep
Nt5e Ntm Nup88 Nxnl1 Opn1mw Opn1sw Ost4 Ostc Pabpn1 Paip2 Papola Pcbp2 Pcmtd2 Pde6b Pde6d Pde6g Pdzph1 Pex5l Pfdn5 Pfkfb2 Phb2 Phpt1 Pin4 Pitpna Pmpcb
Polr1d Polr2j Ppef2 Ppp2r2b Prcd Prdx2 Prom1 Psma4 Psma7 Psmb2 Psmb3 Psmb5 Psmb6 Psmc1 Psmd11 Rab6b Rab7 Rac1 Rack1 Rbm3 Rbm5 Rdh12 Rer1 Rexo2 Rgs7
Rn7sk Rnf14 Rnf169 Sag Rny3 Rom1 Rpl10a Rpl11 Rpl12 Rpl13 Rpl15 Rpl18a Rpl19 Rpl21 Rpl23a Rpl28 Rpl31 Rpl37 Rpl4 Rpl41 Rpl6 Rpl7a Rpl9 Rps10 Rps15
Rps17 Rps18 Rps23 Rps29 Rps5 Rps6 Rps7 Rs1 Rsl1d1 Sar1a Sar1b Scamp5 Sccpdh Serinc4 Slc15a2 Slc25a5 Slc31a2 Slc4a7 Smc3 Smc6 Snord32a Snord57 Snrk Snrpd2 Snu13
Sparc Spc25 Srp14 Srpk1 Ssr2 Ssr4 Stmn1 Stmn2 Suclg1 Surf2 Sv2b Tab2 Tac1 Tac2 Tax1bp1 Tbc1d8 Tceal9 Thoc5 Thoc7 Tlcd3b Tmbim4 Tmeff1 Tmem163 Tmsb10 Tpm4
Trafd1 Trappc2b Trir Trmt112 Tspan7 Ttc8 Tuba1b Tuba1c Tuba4a Tubb5 Tulp1 Uba1 Ube2q1 Uba52 Ubl5 Uckl1 Ucma Ufc1 Uhrf2 Unc119 Usp16 Vdac1 Vps36 Vsnl1 Vtn
Wdr89 Xist Ybx3 Yeats4 Ywhab Zcchc9 Zcrb1 Zdhhc2 Zfand2a Znhit6 Zzz3
